Gene set: ARG-CSC2-40
Species: Homo sapiens
Database: Enrichr library LINCS L1000 Chem Pert Consensus Sigs
Set type: genes differentially expressed after treatment with a drug or compound
Resource: https://maayanlab.cloud/sigcom-lincs/#/Download

Up-regulated or higher (244):
ABHD17A ACE2 ADD3 ADGRA3 ADH5 ADIRF AGTR1 AMACR ANXA2 APOA1 AR ASXL2 ATP8B1 AUTS2 AZGP1 BASP1 BIK BIN1 BLNK BMPR1A BPHL C7 CBR4 CCNA1 CCNB2
CD69 CD81 CD99 CDC25B CDC42EP4 CDK6 CEACAM6 CFB CHN1 CLEC11A CLGN CLTC CLU COG7 COIL COL1A2 COL4A5 COL6A1 COMT CP CPA3 CPM CSGALNACT1 CST7 CSTA
CXADR CXCL13 CYC1 CYP39A1 CYP4B1 DACH1 DEFB1 DEPTOR DHRS2 DLK1 DNAAF5 DNAJC12 DRC9 EFNA1 EIF4A3 ELANE EMP3 EREG FABP1 FAM117A FCGBP FERMT1 FGF13 FKBP11 FKBP14
GALNT7 GATAD1 GATM GJA1 GLCE GLUL GPATCH8 GPM6A GPM6B GPX1 GRB7 GTF2I GZMA HMGCS1 HP HSD11B1 ICA1 ID4 IDI1 IFI44L IFITM1 IFITM2 IFITM3 IFT27 IGLL1
IL7 INTS8 ITGA4 JADE2 KAZN KHDRBS3 KLK2 KLK6 KLK7 KLK8 KRT19 KYNU LCN2 LIAS LRRC17 LRRC37A3 LYPD1 MAGEA3 MAGEA6 MAP7 MEIS2 METTL8 MID1 MMP10 MRPS30
MSMO1 MUC16 MXRA7 MYLIP MYO5C NBL1 NDP NFKBIB NPIPB3 NR1D2 NR2F1 NREP OLFM4 OSR2 PAN2 PAPOLA PBX3 PDGFRA PDZRN3 PEG10 PEG3 PERP PEX11A PIPOX PIR
PLA2G2A PLAAT1 PLAC8 PNRC1 POLR2J PON2 PON3 PPP1R13B PRPS2 PRR5 PRSS12 PRTN3 PSCA PTBP1 PUF60 RAB13 RARRES1 RHOBTB3 RIN2 RNF139 RNF167 ROBO1 RUNX1T1 RUVBL2 S100A14
S100A2 S100A8 S100A9 SCGB1D2 SCGB2A1 SELENOP SEMA3A SERHL2 SERPINA5 SERPINB1 SERPINB6 SFPQ SGCE SLC15A2 SLC26A3 SLC2A5 SLC44A4 SLC4A4 SLC5A6 SLPI SNCAIP SORD SPAG16 SRD5A1 SRSF6
SRSF7 ST6GAL1 STAP2 STAR STK26 SYNE1 TARP TBX3 TCF12 TCF4 TCIM TGFBI TLR4 TM4SF1 TMEM267 TNFRSF9 TOX3 TPM4 TPSAB1 TPSB2 TRIM28 TSEN2 TSPAN12 TSPAN5 TSPAN8
TUBB TUBB6 UBE2S UGDH USP46 VPREB1 VPS13B WT1 YAP1 YWHAE ZBTB20 ZDHHC6 ZNF160 ZNF264 ZNF394 ZNF573 ZNF586 ZNF652 ZNF721

Down-regulated or lower (246):
CA2 GPC3 TIMM9 STAG3 EDEM1 PLCG2 ADO ATP6V0A1 CNIH1 GRIA2 ALCAM CRISPLD2 FGFR1 GKN1 LGALS3BP PTGER3 CD40 TIE1 NEDD9 BCKDK DNAJA3 TFF2 RTCA PNMA2 TIMP3
TNS1 TSPYL5 NFATC3 RAMP3 PELI1 ASAP2 ARMCX3 ARL6IP1 DDAH1 RFTN1 LST1 GOLT1B AGRN ETV5 LPL INA SLC6A8 CTSZ COL15A1 TPP1 MFAP5 CA12 FUT8 CDH5 GPX3
HEY2 TREM1 THBS2 L1CAM EGR2 FZD6 KCNJ15 SORBS3 LDHB SEL1L CD48 BCL2L2 INTS13 CYTL1 VTI1B CD59 TFF3 INHBA LRRC32 APLP1 MAP3K3 ARHGAP32 RGCC FXYD2 DYSF
PLEKHB1 PLXNA2 UCP2 HOMER1 DMD SH3GLB1 DLC1 CEP170B SFTPB MGLL BMP2 GAB2 GAPDH MAN2A1 TSPAN7 NINJ2 MX1 DNM1L SLIT1 MX2 HTATIP2 BEX4 MINDY1 ENO2 SNAP25
RETREG1 SIDT2 LYZ AQP1 SEC14L1 CHMP4A MT1M LAP3 CAMK2N1 GRB14 CREG1 PAM CD36 LRRC8D SELP A2M HSPG2 ICAM2 GNAS PMM2 ARMCX6 GNAQ ARMCX2 MICAL2 DDX21
SERPINE2 PPBP ISG15 MRPL15 TAGLN ITGA6 CD1B CD1D NINL MAMLD1 IFI6 RAB4A ASPN FEZ1 DLD TESC VWF PLIN2 LARGE1 SPINT2 UAP1L1 NME3 ZNF281 IVNS1ABP MAL
CHFR MFHAS1 ACKR1 TPD52L1 TCN1 PRAME CD52 RNF128 EVI2A MAFG MFAP3L IPO13 VPS35L HLA-DOB SAMD4A BMP7 IGFBP5 CEBPB MCOLN1 CES2 CPQ FABP4 HEY1 EEF1A2 PCSK1N
PHLDA1 ADGRF5 FBP1 NT5E ADGRG6 HBEGF G0S2 DNAJC6 S100A12 UCHL3 THBS1 ARHGAP29 IARS2 CYP1B1 CCN2 PDE4A RCAN1 NID1 SLC17A3 ITGA3 POSTN PLD3 LMO3 MICB THBD
NOTCH3 ORC1 ADCY1 MAFB COL4A2 DCSTAMP FBXL12 CXCL14 GADD45B SLC1A4 SEMA3G IFI27 MYH10 PIK3C2B GALNT12 TM4SF4 CD93 SOX10 F5 ATP6V1H TNNC1 NRGN CADM1 ADM FANCI
BCL2L1 PNMA8A EIF5B C3 ATP6V1D OXTR ANO1 KLF4 SRPX EPS8 TIGAR CSF2RB HSPB7 BGN PODXL PLEKHM1 CBFA2T3 KCTD12 SIRPA ERGIC2 MYBL1
